JUND (DataSet_03_145)
Homo sapiens, KnockTF

Method: differential expression after knockdown or knockout of a transcription factor or cofactor; direction is not given

Most changed genes, in the source's order (500):
IFI6, CLIC3, AGR3, TAF1D, BST2, PSENEN, IFI35, H2BC4, FGF13, SAMD9, NFKBIZ, IFI27, IFI44L, PIGW, SLC39A7, CALCR, IFIT3, ASCL1, NELL2, BLNK, SOD2, LYPD6B, HES4, KCNE4, APOD,
TFF3, KLHL15, TCIRG1, SCUBE2, RAI14, IFI44, TPRA1, INTS6L, PRDM12, SYBU, CHST8, PNMA6A, EGR2, IRF9, TRIM23, PAGE5, NR1D2, FAIM, GPX3, KLK11, LGALS3BP, STRADB, FOXI1, PPP4C, IFITM1,
HLA-B, POLR1G, ZBTB48, NINJ1, ENPP7, ATP6V0A4, DUSP4, KRT6A, LRP8, FREM2, FAM107B, TRIM16, MARK2, ARPC4, SYTL1, SNRNP40, POLQ, RRS1, ENC1, NCKAP5, ABCB10, H2AC17, BCAS1, MX1, PUS7,
HPDL, FOS, CXCR4, PRPS2, KHDC1L, NEURL2, CCDC106, ERC2, H4C8, GABBR2, H2BC6, PSMB8, ISG15, ATRX, CLGN, CTSD, ARL5B, SERTAD3, HLA-C, MGC16275, EXTL2, CDR2L, CAB39L, OTUD6B, SLC17A5,
IGDCC4, TMEM87B, H4C5, CAV1, XK, ZNF792, NCKAP1, OAS1, YTHDF1, GRAMD1C, P2RY6, HINT3, CHIC2, GNE, MUCL1, ZNF367, TXNDC16, RPPH1, RLN2, KLHL13, GIMAP2, H1-2, ELOVL2, ZNF30, IFIT1,
RPS6KA3, BSG, COL3A1, PKIB, ZNF260, OR52D1, LBR, TUBB2A, SASH1, UBE2L6, CTSF, IPO4, MLLT11, GABARAPL2, STT3A, PLEC, ANTKMT, STK39, PKD2, SOX2, PVALB, AGR2, MAP4K3, SULF1, NR4A2,
CLTCL1, ANP32E, HAPLN1, TCF15, CLDN17, SERPINA7, RHBDD2, ST3GAL5, CEACAM5, QPCT, H2BC12, BRI3BP, WIPI1, PLD3, HMGN5, DDX55, NANP, ISOC2, GNB2, PLA2G4F, GALC, MOCS3, MAP3K21, FICD, WASF3,
NUMB, TRANK1, NFE2L3, STARD7, PLEKHB2, EPHB6, TXNIP, MUC1, LDHAL6A, BAX, ERBB2, PGBD5, PGM2L1, STAT4, ZNF813, SLC6A14, SLC16A6, DNAJC14, TUBB6, LAMB1, P3H4, NAP1L2, UBE2S, NOTUM, UBE2M,
TMEM160, POLR3F, LAMC1, MNS1, MYO5C, FHL1, TNFRSF21, DCK, WASHC4, PLPP4, CLPTM1, MX2, PRDX5, AHRR, ORM1, CYP1A1, RAI2, HMCN1, MIX23, RIGI, IGF1R, ZNF700, DMKN, MAP3K12, TOP3B,
P2RX5, HLX, ATP2C1, TGIF2, EFR3A, FHIP1B, PCDHGA4, EVL, FAAH2, TWNK, C9orf40, PRAMEF10, MALAT1, FSIP1, OSR2, LYSMD2, ZIC2, C4orf17, DNAJB6, ZNF566, MAP3K9, ZNF185, PMCH, IFRD1, YPEL3,
KLRB1, ZNF100, NPM3, ZNF738, MANEAL, GSTK1, IER3IP1, SOCS6, PSKH1, HHAT, TCHH, AFAP1, PLIN3, GNGT1, ALPP, SPIN4, VTCN1, RIT1, BEND3, NALF2, LMNB1, ERI3, CHRM4, CRYBA4, RPS24,
QSER1, KDM1B, ZNF222, RRN3P3, ERGIC1, HNRNPL, KLHL28, TRUB2, GPRC5B, NUS1, KIF26A, SNN, CNOT8, SON, HERC2, GRB14, B3GNT9, PAQR6, ANXA3, PEX10, FANCE, PLVAP, MAK16, ID1, ID2,
ARHGEF6, ZNF682, SGSM2, RAB26, SLC4A3, BTAF1, RIPK4, C6orf141, SGO2, FBXW11, LRSAM1, SLC37A3, PRMT7, BNIPL, NDRG4, MATN4, MAGEE1, C11orf68, TAS2R9, P3H3, CTAGE11P, THRB, SPINK5, C8G, FHOD1,
ZNF823, PLEKHH1, POP1, FOXA1, HEPACAM2, BPGM, VAV3, NECTIN4, FGFBP2, UBN1, QPRT, NPY1R, IDUA, ASPM, USP20, CPLX1, MTR, SLC20A2, AGPAT2, BBX, MAFK, GTF2F1, SLITRK6, AEBP1, DNMT3B,
PPP3CA-DT, RFNG, DNAJC17, PFKFB3, GALR2, CCDC137, NAT1, KCND1, SGPP1, PLEKHA7, HLA-J, GINS1, CHRDL1, SLC25A18, SPACA1, PNLIPRP2, HBM, CAPN9, PGAP2, DISP2, VASP, ELP2, TXNRD2, RASD1, RRAGB,
ABCA12, MFSD6, GEMIN5, SLC6A9, IZUMO1, ITM2A, KRT24, CHMP5, ZFAND2B, FUT9, RBM28, MELK, CNOT12, E2F8, MVD, TMEM123, FBP1, ATXN7L3B, CKB, INTS2, GHR, ERBB4, C9orf78, HOXA6, LIF,
CDX2, ZBTB6, PLA2G15, AEN, LGALS2, TRIM59, DDX60, DEGS2, SIPA1, ZNF256, SCNN1B, AHCTF1, PLEKHO1, MAD2L2, CNNM3, NOP2, SHCBP1, GPR137C, CALML5, ALDH6A1, CYP11B2, CBX4, NDUFB7, THOC6, MAP7D1,
RIC3, ZNF623, PCDHGA3, CDK8, EIF4EBP1, MYL5, AANAT, PSMG1, NUP160, PRMT6, CD3G, TOM1, SACM1L, BNIP3L, CLCC1, USP51, FRMD6, ZNF57, HLA-A, LOC200772, COMMD2, IGFBP2, H2BC9, FMR1, S100A16,
SP110, LRP4, NIPA2, ING4, KLK6, PPIB, SIL1, GDPD1, HECTD3, RGS7BP, BMS1, NME3, ELAPOR1, FRAT1, TLR9, ARRDC1, SYNGR4, AP2S1, BCL7C, LDAF1, DSCR8, MTMR2, MALT1, CCNJ, GAA,
FOXD2, UTP3, FCN1, BANF1, PPP1R10, VPS4A, BFSP2, PUS1, RHOBTB1, IL17D, SNPH, SPATA2, SCAMP1, CCL17, AKT1S1, ZNF329, HNRNPA1, HIRA, ZNF414, HELZ, SLC16A4, TMEM151A, COX18, LOC100133315, TNFSF10
